Organism: Homo sapiens
Source: Enrichr library LINCS L1000 Chem Pert Consensus Sigs
Set type: genes differentially expressed after treatment with a drug or compound
Resource: https://maayanlab.cloud/sigcom-lincs/#/Download

Up-regulated or higher (242):
NPY1R, ARHGEF40, PCNA, OSR2, ACADVL, EGFL6, NAA15, DPP4, LY6E, DNA2, ADAMTS3, NOTCH2NLA, ELOVL4, SRM, FBXO28, MAST2, SCP2, SLC30A1, PIP, STUB1, ARG2, PCSK5, TCF12, SPON2, LRRC17,
HOXA11, EIF4G3, IGF2BP3, GOLGA8H, FBXW7, COL7A1, AEBP1, MGLL, KANK2, COL16A1, SLC16A6, EHD3, SLC39A6, PHTF2, COL6A2, PLEKHM1, RNF144A, PLAAT3, KLK3, AHNAK, SCUBE2, COL14A1, RTN2, TNK2, ANKRD10,
STK10, STAP2, CCL8, RBBP8, SLC3A1, CREB1, OLFM1, AZGP1, PDGFRL, IGF1, UCP2, MAPKAPK2, KIF18B, THOC2, MTA1, MAP4K5, LCE2B, EEF1A2, MFHAS1, ENPEP, ASS1, ZCCHC24, LAMB1, DCLK1, FASN,
ARG1, TUBGCP3, XAF1, FEN1, OGDH, PROM1, PIK3C2B, MCTP2, BTBD3, BST2, HOXC10, HNRNPA2B1, ANKRD11, SLC26A2, RBM26, XPO7, COL9A3, NID1, IARS2, EPHA3, DVL1, ADCY7, CD36, ASPN, FAM120A,
CCNL2, SACS, CD320, RHOBTB3, SPON1, NOTCH1, CENPT, POLR3B, KRT2, OTUD3, LUM, DDX60, NEFH, ITPRID2, NGFR, SCD5, KLK2, HEY2, CEBPA, REV3L, EDRF1, SDHA, SRGAP2, HMG20B, DLX2,
SCGB2A2, FARP1, ZBTB20, OSBPL10, ADGRE5, FOXJ3, TAC1, SMARCC2, SLC4A2, KCND3, GALNT11, SLCO4A1, LTBP4, XYLT1, SMC1A, NOTCH2, PDZRN3, BRD4, IDE, PNKP, RBM6, RGS5, GUCY1A1, HSPA1A, DCN,
SCGB2A1, CTSO, CDC25A, EXOC7, DEGS1, HSPB8, SLC35F2, FRZB, DDX11, CKB, GNAS, OGN, TSPAN13, VAMP1, LARP4, FUT1, KLHL21, PPP1R1A, CRIP1, DHFR, FGL2, ESR1, CASP10, SUV39H1, CTPS1,
SLC20A1, MAFB, UTP3, TTC39A, SIDT2, MX1, DSC1, LAMP5, PA2G4, TRIO, TGFBR3, MTHFD1, KCNK3, MFAP5, SCGB1D2, MAF, EDNRA, DNAJA3, ITIH5, MPHOSPH9, FAM110B, LGALS3BP, SECTM1, PAXIP1, SMCHD1,
ADCY9, KIF5B, HELLS, CLEC2B, TBC1D9, PNN, ERBB3, JCHAIN, ECM2, REV1, FBLN2, TNFAIP6, DNMT1, DMD, GAS1, HOMER2, ACIN1, MPPED2, IFI6, RSAD2, BARD1, NBPF10, TCF4, BCHE, DTL,
TMT1A, HOXA10, HOXC6, TYMS, NVL, CCDC86, QPCT, NSF, ELAC2, SUB1, COL3A1, MTCL1, CXCL14, NID2, SLIT2, GUSB, ABL1

Down-regulated or lower (246):
BAMBI, TRIB2, RRAGD, CD83, LMO4, FOSL2, POLD4, SNX11, ID1, CPA3, MT1HL1, GLUL, CORO1A, TOX3, NPC2, FSCN1, MARCKS, ADAT1, FLNA, MT1F, SPINT2, SAT1, PLOD2, IL1RN, SLN,
SLC7A11, LAMP3, ASNS, SLC7A7, MAFF, CAST, CHIT1, JUNB, ACTA2, ETNPPL, MLF1, EMP1, DUSP2, PTX3, DAZAP2, YWHAZ, THBD, NT5E, ENO2, PTP4A1, TPM4, BAG3, ID3, HMGCS2, ANXA1,
FGFBP1, GCA, ABLIM1, JOSD1, CSTA, KRT5, LY96, LTA4H, CIAO2B, PFKP, MT1G, S100A14, SERPINB1, ALOX5AP, ACTN1, APOC2, KRT81, TM4SF1, TPD52L1, MED28, SLC5A6, LCN2, PF4, ANO10, SCD,
TNFAIP3, KRT19, PIR, CCR7, CHI3L1, DKK1, PI3, ATF3, BCL2A1, ABCC3, GRB7, PARL, FAM107A, TF, BEX3, PGD, GYPC, DUSP22, CD3D, CD86, CAMK2N1, TBXA2R, MSMO1, REEP5, S100A8,
SPOCK1, PRKCQ, DDIT4, ALDH1A1, LTF, KRT6A, SUMO3, RARRES1, HBEGF, RHOF, THBS1, FAM171A1, AREG, KCNN4, IL1B, CD2, CLC, ETHE1, MGST3, MT2A, SLC12A2, EPB41L4B, MSRB2, AK4, LITAF,
F2RL1, TSC22D3, PBX1, CEACAM6, VSIG4, PEX11A, S100A7, TM6SF1, YPEL5, GSDME, TGFBR2, PITX1, IFT20, CD59, TSC22D1, CD9, LEFTY1, RHCG, CEMIP, SDC4, TCEAL2, CXCL8, BEX4, E2F2, MAP1LC3B,
PDCD10, KLF6, MB, COQ8A, APOC1, TNIK, CRYL1, CAPG, ARMCX6, B4GALT4, ABHD4, PEA15, S100A9, ARPP19, LAPTM4B, ICA1, NDRG1, RGS10, LY6D, LCK, LASP1, ELL2, MALL, PLEKHB1, CDKN1A,
GALNT3, STOM, DLK1, MAL, PADI2, GABARAPL2, GSTZ1, SORL1, NQO1, PKIA, AOC1, NEBL, MMP12, CIB1, UCHL1, PKIG, S100P, PSMD10, SH3BGR, BACE2, CLDN7, ADAMDEC1, TREM1, RPS6KA2, SKAP2,
CD52, TMEM14A, GPRC5A, S100A2, KRT7, RAB32, PLGRKT, ABHD5, CYBB, DHRS3, HSPA8, RRAS, F3, CCL22, ISG20, GM2A, CSTB, FTH1, ANXA3, CETN2, RGCC, DRC9, RGS4, CA2, MMP9,
KYNU, TACSTD2, S100A10, PLS1, DOK5, PRKCA, KRT13, ALDH3A1, LTBP1, SLC16A2, SPRR3, MAPKAPK5, TOX, ALCAM, SPP1, LBH, AKR1B10, IL7R, GPX2, RNASE6, TREM2

Gene list: Clofibric-Acid
